# CPC013 HT29 6H-BRD-K41303952-10.0

Organism: Homo sapiens
Source: Enrichr library LINCS L1000 Chem Pert
Set type: genes differentially expressed after treatment with a drug or compound
Resource: https://clue.io/

Up-regulated or higher (18):
ABL1, ADH5, ARHGAP28, BATF, CA12, CBFA2T2, CLPX, CORIN, DLGAP4, DSG2, GULP1, HSPH1, MELK, MNAT1, NAXD, NOTCH1, PHGDH, PLS1

Down-regulated or lower (8):
HOXB8 ITIH4 ITM2B KIF18B KRT31 NR3C2 SMYD3 SYNRG
